Gene set: Chelidonine
Species: Homo sapiens
Database: Enrichr library LINCS L1000 Chem Pert Consensus Sigs
Set type: genes differentially expressed after treatment with a drug or compound
Resource: https://maayanlab.cloud/sigcom-lincs/#/Download

Up-regulated or higher (247):
KLK11, KIF23, ZYX, DLGAP5, ANPEP, ASPM, DARS2, MS4A3, MYL9, CCDC86, EMP3, PSMB7, KAZN, VAMP8, SLC26A2, WT1, ACTN1, CDA, LCN2, RPL26L1, MT1E, PIEZO1, TARP, LTF, FOSL1,
ENC1, MMP8, CD53, RRP1B, PRKAR2A, NEK2, TARBP1, CARM1, PDZK1IP1, GTSE1, ACTN4, CAV1, AHSP, KPNA2, GAL, FXYD5, TRIM14, CCNB2, SLC35F2, KLK7, AGRN, CENPE, SHCBP1, NMU, TRIB2,
LARP1, SLC4A4, CDCA8, MT1F, JPT1, DEFA4, KIFC1, PLK1, PAK4, KLK3, PADI2, WWC1, ACTC1, CAV2, KRT14, CLSTN1, LARS2, CXCL1, PBK, KIF14, CUX2, CST7, EPB41L2, MAPKAPK2, SPDL1,
S100A9, CDKN3, ELANE, PRKACA, KLK10, MKI67, SLC7A5, SPAG5, TFF1, GLIPR1, P3H2, ITGA5, NDC80, F3, BIRC5, ZC3H4, PI3, TPM1, PFKP, TMEM158, MGLL, FJX1, FERMT2, DES, GPD1L,
SLPI, RTN2, EREG, FLNA, BUB1, ALCAM, LOXL2, STUB1, CHD7, MT1G, HACD1, NES, ITGA3, AMMECR1, SACM1L, AQP3, NPM3, CNN2, ADAM19, CENPA, LBR, KLK2, KRT81, CCNA2, HSP90AB1,
TFAP2C, EBNA1BP2, PTDSS1, CRABP2, ITGA6, PTGER2, JADE2, NDC1, SLC39A8, CDR2L, S100A12, CDC20, CLC, CENPF, TRAPPC3, RARRES1, CDCA3, RUNX3, RPIA, TGFB1, CHL1, DEPDC1, TACSTD2, R3HDM1, KIF5B,
RNF167, ALOX5AP, PSRC1, CAPN2, PLK2, UBE2S, FLNC, SORL1, NDST1, SLC2A5, HNRNPA2B1, RBP1, NOP16, MYOF, PTPRK, TPX2, SMARCA4, TPM4, MED1, HBD, TNC, CCNB1, SRF, NR2F2, CADPS2,
SNCA, PNMA8A, MNDA, TNNT1, KIF20A, MT1HL1, GPM6A, MYBL1, HMMR, MICALL1, ILK, SMTN, PHLDA1, MT2A, AURKA, LRRC59, CTSW, GATAD2A, HMG20B, CXCL3, OLFM4, MICAL2, OSBPL3, ARHGDIB, PRKCA,
GPM6B, IL7R, ANXA3, FZD2, SLC4A1, COL4A5, CHST11, ST6GAL1, IRAK1, ACTG2, MFSD12, HMBS, MYH9, BUB1B, OXTR, NR2F1, PODXL, PDLIM7, DRAP1, CA2, ANKRD27, TACC3, RUVBL2, FCGBP, COTL1,
AOX1, TUBA4A, COL4A6, POLR3G, GBP1, DIRAS3, GPR171, CX3CR1, S100A8, CCN1, MT1H, CEACAM8, NELL2, CSRP1, C7, RGS10, SATB2, MYO5A, DDX39A, NUP93, LEFTY1, EFEMP1

Down-regulated or lower (247):
ASPH, AHR, ABHD3, CES1, SLC25A6, CRYL1, KLHL24, CPE, CDK1, CLDND1, RRAGD, PGD, SFTPA2, TNFRSF11B, DUSP11, IFI44L, RPS4Y1, FBLN1, ASPN, CHIC2, PPIC, CCNE2, USP1, ISG15, KRT19,
IFITM1, HES1, TMEM97, SRP54, ARMCX3, HLA-B, SLC25A1, HSPA6, CTH, GCHFR, PCNA, ASAH1, CEP57, TMT1A, APLP2, SPP1, FN1, ELN, AKR1C3, FGG, FGA, PDGFRL, HERPUD1, MORC4, CDC45,
SPRY1, ZSCAN18, MTHFD2, AKR1B10, EFNA1, PGM1, MGP, TCIM, RRM2, TBX3, DNAJB9, GSTA1, KDELR3, TOMM70, CTSK, SC5D, ACAT2, TOPBP1, INSIG1, FADS1, AGT, SQLE, CD52, AKR7A3, ADM,
FCGRT, HBP1, DDIT4, ENPP2, AKR1A1, TF, CADM1, UBE2A, PCK2, IFI6, ENO2, IFIT1, TIMP3, TM7SF2, TRIM22, TSC22D3, PSAP, PHGDH, DTL, MXRA5, PERP, MXI1, COL15A1, BNIP3, IDH1,
RECQL, AGR2, RIT1, FRY, ITM2A, ECI1, CXCL9, CLU, CDK2AP2, PPP1R3C, TESC, HOXA5, DCN, CFH, TOP2A, ALDH2, MAGT1, COMP, GOLT1B, STAT1, UBE2C, EPHX1, SFRP4, KDM6A, MCM6,
SDC4, GCH1, PCSK5, ATF3, MAGED1, PDE4DIP, HSPA1A, FUCA1, ATP9A, SMPDL3A, MDK, CHAC1, CST3, OAS1, GNG11, RIOK3, ANG, SCD, ANXA4, IGFBP5, ISG20, CCNG2, DDIT3, P4HA1, GPX2,
HLA-F, BNIP3L, COL14A1, CRIP1, MCM5, FGL1, OSER1, PHYH, ZBTB35, ID2, PCLAF, TMEM135, FIS1, NUPR1, ITGBL1, TXNIP, CD99, COL3A1, P4HTM, LUM, AKR7A2, GNPDA1, GSTT1, ATP1B1, WDR45,
RAD51AP1, CYB5A, ALDOC, CD200, HPGD, VPS72, NFKBIA, STC2, NPC2, HMOX1, HILPDA, PLPP3, AKR1C1, RNF128, RNMT, DHCR7, IDI1, LTBP3, SSPN, ACKR3, THBS2, EAPP, SHMT2, KCNJ2, ABHD4,
HELLS, ALDH6A1, GFPT1, MCM2, HADH, MX1, UCP2, MSMO1, LMBRD1, MYO5C, TBC1D15, ALDH3A1, PLCXD1, GBE1, TCEAL9, IFI27, DNAJB1, CDO1, NQO1, BGN, CXCL10, SMCO4, BET1, BEX4, GPNMB,
IL1R1, SPINK1, F5, PTGIS, GPC3, CILP, AKR1C2, EGFL6, TRIB3, ALDH1A1, S100P, IFNGR1, SELENOP, KCNE4, C1S, SKAP2, IRF9, DEPP1, ETNPPL, ERGIC3, WEE1, PIR
